AC-83-LN99_10uM
Homo sapiens, Harmonizome dataset NIBR DRUG-seq U2OS MoA Box Gene Expression Profiles

Dose=10uM, CID 14335632, Lymphangiogenesis Inducer;Lymphangiogenesis Inducers targeting PRKCA, RASGRP3 (Novartis, 14335632)

Link: https://pubchem.ncbi.nlm.nih.gov/compound/14335632
Set type: drug perturbation
Association: gene-drug perturbation associations by differential expression of gene following drug perturbation
Measurement: gene expression by RNA-seq

Increased expression (338):
MMP9, TIMP1, CTSB, ATP6V0B, MMP1, HRNR, HMGA1, SQSTM1, KISS1, SIGLEC15, EIF4EBP1, PRR9, UPP1, TGM2, TNIP1, FKBP1A, PSMD2, ARPC1B, ESM1, NFKBIA, SLC3A2, SCG5, ITGB5, IL33R, SPHK1,
LAMC2, SERPINA1, SOD2, PFN1, SPRR2D, MFSD2B, MT2A, MMP3, TM4SF1, RANGAP1, ROBO4, G0S2, SELENOM, ALPL, MYDGF, SAA4, GSTO1, SSR3, AUP1, CCL3, IL32, LINC02762, SAA2, TRAF1, CTSS,
FTH1, DCDC2C, ITPA, ITGA2, SLC25A37, CD59, AGTRAP, FOXD1, RACK1, IL1A, SH3BGRL3, CD44, PPP1R15A, FOSL1, CXCL8, RELB, EIF3C, RNASEK, SPNS1, SLC52A2, SMAGP, ITM2C, MAP2K3, HGS, PLAUR,
KCNMA1, TMEM147, MVP, TSPAN4, PLEC, CEBPB, ANTXR2, ARHGAP22, SEC61A1, ETV4, TMEM205, PPIF, BCL2A1, VGF, AMDHD2, NLRP3, SLC1A5, WDR45, RHOC, IL4I1, MMP10, CYB5R2, HLA-E, ID3, SH2D5,
EFHD2, OAF, MT1H, ISG20, OSCAR, DUS1L, RNF145, IER3, CLIC1, CASP4, PHC2, TSPO, CIB1, PLAU, CSNK1E, RCSD1, ETNK2, CD68, KLHL21, TMEM158, CLEC11A, MGLL, NEDD4L, PRELID1, NFKBIE,
UBC, TMEM208, IL24, CD82, TPD52L2, SLFN5, RHOG, GLRX, PI3, ADRM1, PPP1R14B, FXYD5, GRINA, IL36B, HLA-A, OSBP2, ZNF593, TIE1, TRAP1, HDAC5, FBXO32, GUK1, HMOX1, TNFRSF12A, RPL37A,
BEST1, SHC1, BIK, LAMA1, ZC3H12A, SNU13, TPM2, TOMM34, PPP1R18, RPLP1, SHMT2, RPL18A, ZNHIT1, SLC25A39, MAFF, PSMB7, MYEOV, LETM2, SRMS, STARD3, RPL8, C3, FABP4, TMEM132A, ADGRE1,
CYP1A1, TRIB3, SHISA5, MAPKAPK3, DDIT3, ERCC1, IMP4, LAMB3, BIRC3, SPINK1, BOP1, LRP10, RGL2, MCRIP1, IKBKE, SP140, GNG4, DDX41, TMBIM6, AMPD2, SERP1, MYH16, BCAP31, RHBDF2, GPR176,
SFTPA2, MEAK7, DRC4, TEX264, NFKB2, PSMG3, CD22, SAA2-SAA4, NPDC1, GRAMD1B, GALE, SYTL3, PDZK1IP1, ALG3, EEF1AKMT4, CLTB, SERINC3, CD40, SQOR, FGF5, RNASEH2A, FAM177B, ABHD2, PLPP2, ST6GALNAC4,
UCK2, CLMB, AREG, PLK3, SRPX, ERRFI1, COMMD5, ESRRA, SBSN, ZDHHC5, SLC25A19, RELT, CSF2, VPS25, VEGFC, RPS9, ABHD14B, PTX3, CFLAR, C8orf33, EHBP1L1, ENG, MT1X, YPEL3, TIMM13,
COL22A1, FMNL1, NOP10, RPLP2, ZNRD2, ZNF114, FTL, SYNGR2, SCAMP3, PPP1R16A, MBOAT7, PDE4DIP, CACNA2D4, GRN, RHEBL1, TPST1, MGAT4B, RPL31, FKBP1C, SMOX, PPIB, AP2S1, MRPL12, TMED3, MAX,
CD63, EIF5AL1, EIF1, CLTA, NME1-NME2, OPTN, CCDC69, GIT1, MDGA1, ABTB1, SDC4, RFTN1, MYCT1, ETV5, MYC, PLCD4, IRAK1, REEP5, PTRH1, POU2F2, CDC42SE1, SRGAP1, NHP2, FZD8, LPXN,
TRMU, RPS11, GMFG, KIFC3, NOC4L, CATSPER1, RPS5, EMP3, UBXN6, PES1, MFSD12, HDAC9, PPP6R1, ENTR1, C11orf68, ST3GAL4, NR1D1, CAMK2N1, ATG16L2, DCTD, FAU, OCIAD2, RSL1D1, RRP9, FARSA,
SAMD4B, P4HB, AVPI1, IFRD2, TOM1, RPS19BP1, NME1, DMAC1, TM4SF19, NRIP3, S100A11, TMOD1, KCNH8

Decreased expression (267):
KRT17, TPM1, CRYAB, CLPTM1L, TMSB4X, TAGLN, S100A10, PCLO, KRT80, CPA4, MAGED1, PDLIM1, FSTL1, EDN2, SPARC, KRT81, COL1A1, HAPLN1, HSPB1, SELENOW, TUBB, STMN1, CRABP2, CAVIN1, CXCL14,
ALOX5, AP1M2, REXO2, FOXS1, GLS2, MDK, ACKR3, CLU, MARCKSL1, MMP24, LOXL4, ANXA10, CNN3, MYL9, GADD45B, BMP4, TNNI3, FDFT1, LOXL1, LMCD1, PCLAF, SSC4D, RHOBTB3, CLIC3, TUBB2B,
ZNF404, TGFBI, SDC2, TUFT1, NF2, GSTM4, ACTG1, CD70, HRCT1, TUBB4B, TNNT2, SNAPC1, FHL2, C5orf46, KRT75, CLDN4, GSN, ZXDB, TYMS, SOX4, GPX1, EDIL3, DHRS2, DKK3, GALNT17,
DNAJB2, NXN, C19orf33, PDXK, LAMA5, RAB11FIP1, METRNL, MAB21L4, APLP1, PAFAH1B3, RAB11FIP4, TINAGL1, RRM2, SPTAN1, LIMS2, SUMO2, FADS2, CALM1, MINDY4, COL16A1, TRIM58, SERPINH1, SMIM29, CDKN3, CPA5,
CALM2, HCFC1R1, RBP1, TK1, ARL6IP1, BIRC5, AKIP1, RAB7B, DTYMK, MFAP2, CALB2, ANXA8L1, MYL6, FDXR, POTEF, UCP2, CNN1, SEPTIN6, RAB15, TXNRD2, PARD6G, SYNPO, TMEM37, ERG28, TIMP3,
IGFBP5, COMMD6, NPPB, RPS27L, WNT11, C1orf198, NOTCH3, ARL3, NEURL1B, ADGRG1, ENC1, SEMA3B, PSRC1, MPND, ABLIM1, MAP1B, TAGLN2, RARRES2, GXYLT2, SCD, TGFB2, AOPEP, SLC12A7, DDB2, SELENOH,
FLOT1, RBM3, SHOC1, BEND7, ENAH, TUBB2A, COL5A1, PPP1CC, PHPT1, NAXE, KIF20A, DUSP12, AMPH, TMSB15B, GLIPR2, HMGN3, LFNG, CCDC80, CDK2AP1, RHOA, TFDP1, TCP11L1, HNRNPD, SPACA6, PLEKHG3,
RHOB, SMAD6, CDKN1B, PRKCA, PLAC9, TMEM255A, GLI2, STYX, KRT14, MN1, DCHS2, TCF7L1, ST13, PFDN1, PDLIM2, ALDH3B1, MSMO1, SLC66A3, GLIS2, CTSV, KRT8, SMC4, PLK2, FXYD6-FXYD2, MRPL33,
UBE2C, QPRT, PIF1, CENPM, PLPP4, MVK, RAB26, TUBA3C, GNAS, BIRC7, CDKN2D, PTBP3, ECH1, CARD10, NREP, CALM3, CYCS, TTYH1, TOP2A, ZNF283, AKR7A2, RNF187, WNT5A, UQCR10, COL18A1,
DAAM2, SOCS1, KRT10, PALM3, DHCR7, HR, SYT12, KLHL4, TMCC1, CGB3, CGB8, HNRNPC, MISP, C6orf15, HNRNPA1, TPI1, SDK1, STIL, NCF2, TNNT1, MORF4L1, NME4, SRI, HES6, SDR39U1,
PIMREG, CDC42EP3, RIMS3, CREB3L1, CIRBP, DYSF, CDC20, DCBLD1, PDLIM3, HUNK, KANK2, PIK3R3, DNAJB1, BMPR2, SHC2, NDN, ARVCF
